Set: BRD-K45842176_-666_A375_6.0_h_10.0_um
Species: Homo sapiens
Database: Harmonizome dataset LINCS L1000 CMAP Signatures of Differentially Expressed Genes for Small Molecules
Set type: small molecule perturbation
Association: gene-small molecule associations by differential expression of gene following small molecule perturbation
Measurement: gene expression by L1000 assay

Increased expression (36):
- DNAJB9 (DnaJ heat shock protein family (Hsp40) member B9)
- RPS6KA2 (ribosomal protein S6 kinase A2)
- XIST (X inactive specific transcript)
- MYC (MYC proto-oncogene, bHLH transcription factor)
- PCK2 (phosphoenolpyruvate carboxykinase 2, mitochondrial)
- DDIT4 (DNA damage inducible transcript 4)
- CLU (clusterin)
- CD24 (CD24 molecule)
- FCMR (Fc mu receptor)
- CARS1 (cysteinyl-tRNA synthetase 1)
- FBN2 (fibrillin 2)
- ASNS (asparagine synthetase (glutamine-hydrolyzing))
- HMOX1 (heme oxygenase 1)
- ARHGEF2 (Rho/Rac guanine nucleotide exchange factor 2)
- INSIG1 (insulin induced gene 1)
- GUSBP3 (GUSB pseudogene 3)
- TRIB3 (tribbles pseudokinase 3)
- ZNF589 (zinc finger protein 589)
- VTCN1 (V-set domain containing T cell activation inhibitor 1)
- PMAIP1 (phorbol-12-myristate-13-acetate-induced protein 1)
- NOP53 (NOP53 ribosome biogenesis factor)
- SLC7A11 (solute carrier family 7 member 11)
- CSTA (cystatin A)
- HERPUD1 (homocysteine inducible ER protein with ubiquitin like domain 1)
- CEBPB (CCAAT enhancer binding protein beta)
- NFIL3 (nuclear factor, interleukin 3 regulated)
- XBP1 (X-box binding protein 1)
- PSAT1 (phosphoserine aminotransferase 1)
- RNASE4 (ribonuclease A family member 4)
- AUTS2 (activator of transcription and developmental regulator AUTS2)
- NUPR1 (nuclear protein 1, transcriptional regulator)
- CBS (cystathionine beta-synthase)
- IGFBP7 (insulin like growth factor binding protein 7)
- RUBCNL (rubicon like autophagy enhancer)
- EGFR (epidermal growth factor receptor)
- AARS1 (alanyl-tRNA synthetase 1)

Decreased expression (9):
- ACP5 (acid phosphatase 5, tartrate resistant)
- 1060P11.3
- CCNE2 (cyclin E2)
- H3-3B (H3.3 histone B)
- CXCL9 (C-X-C motif chemokine ligand 9)
- TRIM2 (tripartite motif containing 2)
- TGFA (transforming growth factor alpha)
- UBE2E3 (ubiquitin conjugating enzyme E2 E3)
- PEG10 (paternally expressed 10)
